# CRCGN013_HEPG2_24H:N08

Organism: Homo sapiens
Source: Harmonizome dataset Carcinogenome Chemical Perturbation Carcinogenicity Signatures
Set type: small molecule perturbation
Association: gene-small molecule perturbation associations by differential expression of gene following small molecule perturbation
Measurement: gene expression by L1000 assay

glutaraldehyde 19.4 um perturbation at 24 h in HEPG2 (Carcinogenome)

Increased expression (36):
- PPARG (peroxisome proliferator activated receptor gamma)
- CHMP6 (charged multivesicular body protein 6)
- AMDHD2 (amidohydrolase domain containing 2)
- NOTCH1 (notch receptor 1)
- DYNLT3 (dynein light chain Tctex-type 3)
- SQOR (sulfide quinone oxidoreductase)
- MINDY1 (MINDY lysine 48 deubiquitinase 1)
- CIAO3 (cytosolic iron-sulfur assembly component 3)
- ADGRE5 (adhesion G protein-coupled receptor E5)
- VPS28 (VPS28 subunit of ESCRT-I)
- BACE2 (beta-secretase 2)
- MLLT11 (MLLT11 transcription factor 7 cofactor)
- CXCL2 (C-X-C motif chemokine ligand 2)
- SKIC2 (SKI2 subunit of superkiller complex)
- NR1H2 (nuclear receptor subfamily 1 group H member 2)
- MAP3K4 (mitogen-activated protein kinase kinase kinase 4)
- CHN1 (chimerin 1)
- GATA3 (GATA binding protein 3)
- GATA2 (GATA binding protein 2)
- PFKL (phosphofructokinase, liver type)
- MVP (major vault protein)
- SPRED2 (sprouty related EVH1 domain containing 2)
- GPS1 (G protein pathway suppressor 1)
- ECD (ecdysoneless cell cycle regulator)
- BZW2 (basic leucine zipper and W2 domains 2)
- CBR3 (carbonyl reductase 3)
- KLHL21 (kelch like family member 21)
- CNPY3 (canopy FGF signaling regulator 3)
- SPRY4 (sprouty RTK signaling antagonist 4)
- UFM1 (ubiquitin fold modifier 1)
- TAC4 (tachykinin precursor 4)
- HERC6 (HECT and RLD domain containing E3 ubiquitin protein ligase family member 6)
- IFT88 (intraflagellar transport 88)
- GET3 (guided entry of tail-anchored proteins factor 3, ATPase)
- DDX42 (DEAD-box helicase 42)
- COL18A1 (collagen type XVIII alpha 1 chain)

Decreased expression (28):
- PCNA (proliferating cell nuclear antigen)
- PKIG (cAMP-dependent protein kinase inhibitor gamma)
- MAPK13 (mitogen-activated protein kinase 13)
- IARS2 (isoleucyl-tRNA synthetase 2, mitochondrial)
- FASTKD5 (FASTK mitochondrial RNA regulator 5)
- PTPRK (protein tyrosine phosphatase receptor type K)
- LDHD (lactate dehydrogenase D)
- ACOT9 (acyl-CoA thioesterase 9)
- DERA (deoxyribose-phosphate aldolase)
- VAT1 (vesicle amine transport 1)
- TLCD3A (TLC domain containing 3A)
- CCNB1 (cyclin B1)
- ITGB1BP1 (integrin subunit beta 1 binding protein 1)
- CASP7 (caspase 7)
- TLR4 (toll like receptor 4)
- RRP12 (ribosomal RNA processing 12 homolog)
- YME1L1 (YME1 like 1 ATPase)
- GNAS (GNAS complex locus)
- HCLS1 (hematopoietic cell-specific Lyn substrate 1)
- SLC7A5 (solute carrier family 7 member 5)
- RNF170 (ring finger protein 170)
- MAP4K4 (mitogen-activated protein kinase kinase kinase kinase 4)
- HMG20B (high mobility group 20B)
- CHST7 (carbohydrate sulfotransferase 7)
- ATF5 (activating transcription factor 5)
- SCYL2 (SCY1 like pseudokinase 2)
- OVOL2 (ovo like zinc finger 2)
- UBE3C (ubiquitin protein ligase E3C)
